# CP-690334-01-4380

Organism: Homo sapiens
Source: Harmonizome dataset CMAP Signatures of Differentially Expressed Genes for Small Molecules
Set type: small molecule perturbation
Association: gene-small molecule associations by differential expression of gene following small molecule perturbation
Measurement: gene expression by microarray

Increased expression (99):
MST1, CEACAM3, CHRNA2, PIM2, H2BC8, MXD4, CYRIA, VAMP1, KHDRBS3, ALDOC, ZNF467, ARVCF, ACACB, EMC3, INSIG1, CXCR1, H2BC6, CD53, LPIN1, CDHR2, PCLO, SOX21, H2BC17, TP63, SOX30,
PAX8, CLCA1, ABCC8, SLC22A7, FRZB, SERPINI1, MVD, ADPRM, RAI2, RGL1, MAK, ATP6V1G2, DSC3, ZNF10, TAF9, LMO2, SIRT4, DDO, H3C10, GLS, SLC30A3, ASAP3, MAP2, H2AC11, CNTN1,
DOCK6, PCDH9, NUP54, ALOXE3, ADARB1, ZBTB17, N4BP2L2, SMOX, PHF20L1, PVT1, FGF2, MAN1C1, CD177, PFKFB2, TRIM36, AHNAK2, RFPL3, ZKSCAN8, ZCCHC24, LAIR1, XAF1, LSS, CTIF, H3C2, HMGCS1,
ZNF264, NPFF, SLC6A3, PIK3CD, TENT5C, PRKCI, H3C12, IFT54, FRMD1, H2BC21, SARM1, SLC39A9, YPEL1, CDH2, EBF2, ITPR1, PAK4, CCL5, MIER2, FBXL7, H2BC4, APC2, ITGA2B, SAPCD1

Decreased expression (100):
A2M, A4GALT, ABCA12, ACKR3, ADAMTS12, AKAP12, APLP1, ARID5A, BRINP3, CALML5, CAMK2N1, CBX2, CDH18, CHRNB2, CLDN1, CNTFR, CYP1A1, CYP26A1, DAAM2, DDX51, DEF6, DEPDC5, DKK1, DNAJC22, DNMT3A,
DPY19L1P1, FAM30A, FLJ11710, FOSL1, FRK, GAS2, GATA4, GJA1, GNAT2, GTF2IRD1, H1-4, HCAR3, HCN4, HDAC7, HOXC4, ICAM4, IFI27, IL17RB, IL4R, INAVA, INKA2, IQCC, ITPKB, KCNS1, KIT,
KRT24, LGALS9, LIF, LRRC49, LRRTM2, LY6D, MTNAP1, NPTX1, NT5E, OCLM, ODAD2, OPLAH, P2RY6, PAK6, PCDH17, PCDHA6, PDE12, PDE6B, PLEKHF1, PLEKHS1, POPDC3, POU3F2, PPARG, PRAMEF11, PRODH,
PSCA, PTPRE, RFXAP, RGS20, RIBC2, RND1, RNF208, RPL13P5, RUSC2, SH3TC1, SLC52A1, SLC6A14, SOAT2, SYCP2, TCP10L3, TH, THBS3, TNFRSF14, TRAIP, TRIM68, WDR76, ZC2HC1C, ZNF41, ZNF532, ZNF750
